Organism: Homo sapiens
Source: Enrichr library LINCS L1000 Chem Pert
Set type: genes differentially expressed after treatment with a drug or compound
Resource: https://clue.io/

Up-regulated or higher (70):
FGF5 BNC2 CD81 ALX3 CIB2 ELAVL1 ARHGAP28 GATA3 AP1M2 SIRT3 RITA1 CGGBP1 APOE ASRGL1 ERLIN1 CTDP1 DBH CCR9 CREB3L1 DNAI2 C2CD5 LOXL1 PKP3 ADH5 TMEM258
JPT2 ESR1 ASGR2 FBXL12 CCDC25 GLUL DHRS2 SYNGR3 CDH3 CDHR1 EPOR FAM149B1 APC2 MBNL2 C5 KIRREL1 MAIP1 LYRM1 AGL UTP25 AKR1B1 ALDOB CHMP1B PTK2B HEMK1
ACTG1 CNPY2 AASS APEH LAP3 MISP CDC40 GYS1 AMZ2 MELK CCL25 EP300 SMNDC1 APBB2 CLN3 ANKRD12 ARHGAP25 KDM6A C11ORF48 ADRA1A

Down-regulated or lower (35):
ADAMTS7, AFF1, ALDOA, ARID3B, ARL3, ATP2A3, ATP6V0A1, CALD1, CASP10, CD320, CEP164, CLEC1B, CLINT1, COMT, DNAJB1, DYNC1LI2, FCER2, FZR1, HCK, IFT74, INTS9, ITCH, ITPR3, NCR1, NPAS2,
PPP1R17, PSMB10, SYNRG, TAF6, TIMM9, UBR5, ZNF451, ZNF821, ZXDB, ZXDC

Gene set: CPC020 MCF7 6H-BRD-A93393712-10.0
